LJP005 HS578T 3H-trametinib-10
Homo sapiens, Enrichr library LINCS L1000 Chem Pert

Set type: genes differentially expressed after treatment with a drug or compound
Resource: https://clue.io/

Up-regulated or higher (34):
DDIT4, ZMYND8, NUPR1, PPP1R3C, AKR1C3, CLU, GADD45B, OBSL1, OPN3, PBX1, SYBU, ABHD4, MMP12, CYP1B1, TSC22D3, DNAJB2, S100P, RARRES1, VTCN1, TBX2, MECOM, SESN1, XIST, GALNT12, RGS1,
NR4A2, LITAF, PDZK1IP1, CYP4B1, HSPA2, SHC1, CXCL13, S100A9, HLA-DQA1

Down-regulated or lower (43):
ADRB2, AXL, CCND1, CFD, COL6A1, CXCL8, DDX3Y, DNAJC15, DUSP14, DUSP6, EGR1, EGR3, EMP1, ENC1, EREG, F2RL1, FOSL1, H3-3B, HBEGF, HOXB2, HOXC10, IER3, IRX5, JUN, KLF6,
KRT18, MT1E, MYC, NKX3-1, PDZK1, PHLDA1, PHLDA2, PLAUR, PRKCH, SPRR1A, STX1A, TFF1, THAP11, THBS1, TIMP3, TLR4, TUBB2A, VCAN
